Organism: Homo sapiens
Source: Enrichr library L1000 Kinase and GPCR Perturbations
Set type: genes differentially expressed after knockdown, knockout, mutation or overexpression of the named gene
Resource: https://clue.io/

Up-regulated or higher (300):
LRP2BP, ATOSB, DCUN1D2, H2AC4, RGS6, MKLN1, ERCC5, ZNF75D, BTRC, URB1, REEP2, IZUMO4, KCNG2, GRM1, MAPKAPK5-AS1, TRIP11, IFT70A, PLSCR2, CDK13, SLC2A4, LOC100130741, LOC79999, BRAP, C1orf21, MTRF1,
PSMC1, KIF3A, HPS1, LINC01587, VAMP2, PPP2R5B, MOSPD2, CCT8L2, TMSB4Y, TTLL5, PDE1C, MUC13, TMEM63A, GRIK1, MGC2752, RPL41, SIRT4, ZHX3, STXBP3, SNTG2, ZBTB22, ZNF343, ALK, SLC25A14, DHX32,
LINC03124, NDUFA2, RPL32, PDX1, TPT1, FBXL12, FAS, CLDN14, POU3F2, WIPI2, ETV7, SGCD, VAMP4, NEUROG3, CRYBB1, BLZF1, PIK3R4, LOC100134713, EEF1A1, ROM1, BTN2A3P, MAGI1, ZNF770, PDZD7, BCL2,
AGO4, MYL6, RNF5, RAD51B, JAKMIP2, HTR1A, POM121L9P, CYSLTR2, TRGV5, FOXP3, STAM2, KLHL35, CPEB3, MR1, POLR1HASP, GABARAPL1, SMG8, SOX2, CABP5, SUGP1, FGF8, PAX3, ADAT1, CCZ1, RPA4,
RPS10, KDM4D, CADM4, ARSD, H4C13, H2BC3, KCND3, NOP14-AS1, STEEP1, CADM3, SQSTM1, MINDY1, FAIM2, ABCG4, PIAS2, CCDC28A, PRKACG, ARL15, KCNA2, NSL1, PAAF1, NEK1, OR7A10, MAML3, SAMD14,
ANGEL2, ZC3H14, SLC25A44, KLHDC10, SMUG1, C22orf46P, SLC22A17, ATG2B, CNTN2, SCNN1D, ZNF143, ATF6, H4C1, RPS18, H3C1, DCAF13, CDKL3, RPL23A, PRX, MKRN3, CCT6B, LARP7, HUNK, KIAA1614, ORC4,
MAK, HCCS, RAE1, ZNF174, ZER1, RPS24, MOK, RHCE, NEUROG1, ACOT11, LOC440792, NCR2, GDNF, OMP, KIAA0319, NR4A1, TRPM3, DNAJB14, TMEM144, DOCK9, ZKSCAN5, SNCA, CBR3, RRH, MYL5,
TRIM62, INTS3, ZNF221, CROCCP3, MMP1, CCSER2, KRT85, ZNF536, IL26, PHAF1, ATP8B3, AAMDC, AP5Z1, HMGN5, APOOL, FKBP6, TNFRSF25, ANP32CP, NPR2, INPP5B, SLC49A3, SLC25A17, CCIN, FETUB, SPTLC3,
ZNF205-AS1, ATG12, RPL37, FAM204A, CACNA1G, SZT2, WAPL, GRM4, CASP2, ZC4H2, ULK1, CAPN11, ZIC4, AANAT, GPR37L1, SH3BP2, CLCN6, CACNG2, ZFTRAF1, HSPA1L, ACSBG1, HCRT, GNGT1, PCYT1B, EPM2A,
TSKS, KPLCE, DOC2A, ATP7A, HRH2, GPR137, ACSL6, SUPT7L, ZNF222, SLC6A5, SCNM1, TCP10L, GPR75, GSDMD, ARAP1, HDAC6, USP32, GLE1, ESS2, TECTA, RHD, ALPG, KBTBD4, H2AC15, PIGL,
RPGRIP1, RHO, MAP3K20, SHCBP1L, FAM168A, AMN, CGRRF1, ARHGEF12, INPP5K, SCAND2P, TMPRSS5, DEPDC5, ITGA2B, BCL2L13, TRAPPC6A, AIPL1, MEF2D, MAX, COLQ, PCID2, RUNX1, RRAGB, KCND1, WRNIP1, PRCC,
ZNF79, YIPF6, IDUA, GPATCH4, ZZEF1, ADAM12, RPGR, APC, GABARAPL3, KIF25, TNFSF14, IL23A, CPLANE2, HCG4B, FRMPD1, IQSEC3, LARP4, PSMD9, DENND2A, RBM41, PGK2, CLCN2, ZNF500, VPS53, DGKG

Down-regulated or lower (300):
AARS1, ABCF2, ABHD10, ACTL6B, ADAMTS20, AFDN, AKAP5, AKAP8L, AKT2, AMBN, AMELX, AMELY, APEX1, ARHGAP11A, ARID3A, ARMC7, ARSB, ATAT1, ATF7IP, ATP5F1A, ATRN, ATXN2L, B4GALT2, BCL7C, BET1L,
BMP8A, BUB1, C10orf95, CALM2, CAPN10, CARM1, CASR, CCDC70, CCDC82, CCN2, CCNT2, CD84, CENPO, CEP250, CEP85, CHAT, CHMP3, CINP, CLN6, CNGB3, COBLL1, COL19A1, COL4A3, CPE, CPED1,
CPLX2, CRACDL, CRHR2, CS, CYP2A7P1, DAG1, DARS2, DDX19A, DGKE, DPH5, DRD2, DUS2, EIF2B3, ELOA2, EMC1, EPS8L1, ETFB, FAM13C, FAM30A, FANCA, FBXO40, FCHSD2, FEV, FGF23, FGF6,
FILIP1L, FKBP4, FLJ13224, FOXC2, FOXE3, FOXL1, FOXRED2, FUT6, FZD8, FZD9, GABRR2, GAD2, GFRA2, GIPR, GJA5, GJA9, GJB3, GML, GNAS, GPR31, GPR6, GRIN1, GRIP2, GSC2, GSK3A,
GTF2E2, GUCA1B, H2AP, HDAC3, HDLBP, HGH1, HIPK3, HLA-DOA, HNRNPA0, HNRNPA3, HNRNPA3P1, HOXB8, HRH3, HSD17B1, HTR1D, HTR6, ICMT, ID2B, IL1RN, IL36R, IL5RA, INPP4A, IRF4, ITGA9, ITGB5,
JPH2, KANSL3, KAZN, KCNA3, KCNH1, KCNIP2, KCNQ2, KIF24, KIF25-AS1, KLHL22, KRT36, KRT84, KRT8P12, LIMD1, LIMK1, LLPH, LOC100127886, LOC100506469, LRP3, LRRC8B, LRRN2, MAP2K7, MATN3, MBD2, MED25,
MELTF, MIA2, MLL4, MRPS12, MTNR1B, NAGLU, NCLN, NCS1, NDUFA10, NDUFAF5, NEU3, NGLY1, NLE1, NOL10, NOP56, NOS1, NPM1, NR2F6, NUP205, NUS1P3, OGG1, OXA1L, PADI1, PAK2, PCDHA2,
PDGFB, PDGFRA, PDPR, PELP1, PGP, PHF2, PHOX2A, PITX3, PIWIL2, PODXL2, POLE, POLR2D, PPP1R37, PPRC1, PRDM1, PRDM16, PRDM4, PREX2, PRKAR2A, PRR34, PRSS53, PSMB5, PTGER1, PTH1R, PTPN11,
PTPRJ, PVR, PYGO1, QTRT2, R3HDM1, RASSF7, RBBP9, RBM5, RECQL4, RFX1, RGS12, RHBDL1, RNASEH2A, RNF128, RNF31, ROS1, RPAP1, RPL22, RPP25, RPS29, RPS6, RYK, SAMD4A, SARS2, SCIN,
SCLY, SCRT1, SDC1, SEC14L3, SEC14L4, SERPINB13, SF3A1, SF3B3, SGK2, SGPL1, SH2D4A, SIGLEC7, SLC12A3, SLC25A10, SLC2A8, SLC39A2, SLC5A12, SLC66A3, SLC6A2, SLCO5A1, SMAD6, SMARCD1, SMG7-AS1, SMYD5, SNED1,
SP3P, SPAG7, SRCAP, SSX3, SSX5, SSX7, ST8SIA2, ST8SIA3, SUGP2, SUN2, SYDE1, SYT5, TAP2, TBC1D22B, TBX19, TCF3, TEDC2, TEF, TEX13B, TEX261, THG1L, TIMELESS, TM9SF1, TMCO1, TMEM121,
TMEM214, TNFSF15, TNPO2, TOE1, TOP3A, TRAP1, TRIM14, TRPC7, TUFM, TYMS, UBP1, UNC93A, USP2, USP24, USP39, USP5, VWA7, WIZ, XYLB, ZBTB7B, ZC3H7B, ZNF208, ZNF280B, ZNF76, ZNF783

Set: RYK knockdown 96h HEPG2
